# Pseudogenes overexpression knockdown vivo effects, PMC6993246 (Table2)

Organism: Homo sapiens
Source: Enrichr library Table Mining of CRISPR Studies
Set type: hits from tables of published CRISPR screens

Genes (18):
- MYLKP1 (myosin light chain kinase pseudogene 1)
- PTENP1 (phosphatase and tensin homolog pseudogene 1)
- INTS6P1 (integrator complex subunit 6 pseudogene 1)
- ANXA2P3 (annexin A2 pseudogene 3)
- ANXA2P2 (annexin A2 pseudogene 2)
- DUXAP10 (double homeobox A pseudogene 10)
- CHIAP2 (chitinase, acidic pseudogene 2)
- FTH1P3 (ferritin heavy chain 1 pseudogene 3)
- HK2P1 (hexokinase 2 pseudogene 1)
- TPTE2P1 (TPTE2 pseudogene 1)
- SUMO1P3 (SUMO1 pseudogene 3)
- LGMNP1 (legumain pseudogene 1)
- UBE2CP3 (ubiquitin conjugating enzyme E2 C pseudogene 3)
- BRAFP1 (BRAF pseudogene 1)
- DUXAP8 (double homeobox A pseudogene 8)
- RACGAP1P1 (Rac GTPase activating protein 1 pseudogene 1)
- CYP4Z2P (cytochrome P450 family 4 subfamily Z member 2, pseudogene)
- TUSC2P1 (TUSC2 pseudogene 1)

Study: PMC6993246
